Organism: Homo sapiens
Source: Enrichr library HDSigDB Human 2021
Set type: gene signatures collected for Huntington's disease research
Resource: https://www.hdinhd.org/

Genes (1923):
ABCB1, ABCB9, ABCC12, ABCC8, ABCC9, ABHD14A, ABI1, ABI2, ABI3BP, ABL2, ABLIM2, ABTB1, ACAA1, ACAP3, ACAT2, ACE, ACE2, ACKR2, ACRBP, ACSL3, ACSL6, ACSS2, ACTA1, ACTG1, ACTN2,
ACTN4, ACVR1, ACVR1C, ACVRL1, ACY1, ADAM12, ADAM1A, ADAM23, ADAM8, ADAMTS16, ADAMTS18, ADAMTS2, ADAMTS3, ADAMTSL1, ADAMTSL5, ADAT1, ADCY5, ADD1, ADGRA2, ADGRB2, ADGRF5, ADGRG3, ADM, ADNP2, ADORA2A,
ADPRHL1, ADRA2B, ADRA2C, ADSS2, AEBP2, AFF3, AGAP2, AGFG2, AGO4, AGPAT1, AHCYL1, AJAP1, AJM1, AK3, AK5, AKAP13, AKAP8L, AKAP9, AKT2, AKTIP, ALCAM, ALDH1A1, ALDH1L1, ALDOC, ALKBH7,
AMH, AMPD2, AMPD3, AMZ1, ANAPC16, ANGPTL2, ANKK1, ANKRD10, ANKRD13A, ANKRD35, ANKRD50, ANKRD63, ANKS1B, ANO3, ANO8, ANXA1, AOAH, AOC2, AOX1, AP1AR, AP1S1, AP2B1, APPL2, AQP4, ARAP2,
ARC, AREL1, ARF3, ARFRP1, ARG2, ARGLU1, ARHGAP10, ARHGAP19, ARHGAP20, ARHGAP25, ARHGAP33, ARHGAP4, ARHGEF15, ARHGEF2, ARHGEF39, ARHGEF5, ARID3B, ARID3C, ARID5A, ARK2C, ARL3, ARL4D, ARPC5L, ARPP19, ARPP21,
ARR3, ARSG, ASB11, ASB2, ASIC1, ASIC4, ASPA, ASPHD2, ASPNAT, ASRGL1, ASS1, ATF6, ATG12, ATG4D, ATL2, ATOH8, ATP1A1, ATP1B2, ATP1B3, ATP2A2, ATP2A3, ATP2B1, ATP2B2, ATP6V0A2, ATP6V0E1,
ATP6V1C2, ATP8B2, ATRAID, ATXN1, AVIL, AXL, B3GALT1, B3GLCT, B3GNT2, B4GALNT3, B4GALT2, B4GAT1, BAALC, BACE2, BAG5, BAIAP2, BAIAP2L1, BANK1, BAP1, BAZ1A, BBS2, BCDIN3D, BCL11B, BCR, BLVRB,
BMP1, BMP2, BMP6, BMPR1B, BNIP5, BNIPL, BRDT, BRINP1, BRK1, BRMS1, BTBD17, BTG2, C1QTNF12, C1RL, C2CD2L, C2CD4C, C2CD5, C4A, C4B, C4B_2, C8orf44-SGK3, CA11, CA12, CA2, CA4,
CA7, CABP1, CACNA1E, CACNA2D3, CACNB1, CACNB2, CACNB3, CACNG1, CACNG2, CACNG3, CACNG4, CALCOCO1, CALM1, CALM2, CALM3, CALML4, CALN1, CAMK2A, CAMK2B, CAMK2N1, CAMK4, CAMKK1, CAMKK2, CAMKV, CAP1,
CAP2, CASP9, CASQ2, CAT, CAV2, CBFA2T3, CBR3, CBS, CCDC12, CCDC121, CCDC134, CCDC149, CCDC162P, CCDC170, CCDC187, CCDC188, CCDC191, CCDC40, CCDC80, CCDC81, CCDC88B, CCDC88C, CCDC92B, CCM2, CCNG2,
CCNO, CCNYL1, CCNYL2, CCNYL3, CCP110, CCR6, CD300E, CD300LG, CD320, CD38, CD4, CD46, CD55, CD59, CD6, CD72, CD93, CDC25B, CDC42EP2, CDC42EP3, CDC42EP4, CDC42SE1, CDCP1, CDH11, CDH26,
CDH4, CDH9, CDHR4, CDK10, CDK19, CDK2, CDK4, CDK5R1, CDK5R2, CDK8, CDK9, CDKN1A, CEBPA, CELF1, CELF3, CELF5, CELSR1, CENPA, CEP104, CEP112, CEP126, CEP128, CEP63, CEP72, CERS1,
CES1, CES1P1, CES5A, CFAP100, CFAP126, CFAP20, CFAP300, CFAP44, CFAP47, CFAP52, CFAP70, CFAP74, CFAP92, CFAP97D2, CFAP99, CFP, CGNL1, CGREF1, CHCHD4, CHGB, CHI3L1, CHID1, CHMP1B, CHN1, CHRDL1,
CHRFAM7A, CHRM1, CHRM4, CHRNA4, CHRNA7, CHST1, CHSY3, CHTOP, CIAO3, CIMIP2B, CIMIP2C, CINP, CISH, CITED4, CKB, CKMT1A, CKMT1B, CLCN1, CLDN10, CLDN11, CLEC12A, CLEC1B, CLK4, CLN8, CLPTM1,
CLSPN, CLU, CMTM6, CMYA5, CNBP, CNN3, CNNM4, CNR1, CNTN4, CNTN5, CNTNAP1, CNTNAP3, CNTNAP3B, CNTNAP3C, COCH, COL11A2, COL15A1, COL20A1, COL24A1, COL26A1, COL5A1, COL6A1, COL6A5, COPG1, COPS7B,
CORO2A, CORO2B, CP, CPE, CPEB1, CPLX2, CPLX3, CPNE2, CPNE9, CPSF3, CRACDL, CREBRF, CREG2, CRIP2, CRIP3, CRIPT, CRISPLD1, CRMP1, CROCC, CROCC2, CRYBG1, CRYBG3, CRYM, CSPG5, CTDNEP1,
CTNNA1, CTNND2, CTTNBP2, CTXN1, CX3CL1, CXADR, CXCL12, CXXC5, CYFIP2, CYLD, CYP27B1, CYP2A13, CYP2A6, CYP2A7, CYP2D6, CYP2D7, CYP46A1, CYP4F3, CYP51A1, CYYR1, DAB1, DAB2IP, DAG1, DAGLA, DAPK2,
DAZAP2, DBIL5P, DBNDD2, DBP, DCAF13, DCAF17, DCLK1, DCLK3, DCTN3, DCUN1D1, DDAH1, DDIT4L, DDN, DDO, DDOST, DDX11, DDX11L8, DDX12P, DEK, DENND3, DEPTOR, DESI1, DGAT2L6, DGKB, DGKZ,
DGLUCY, DGUOK, DHRS3, DHX35, DIO2, DIPK1A, DIRAS2, DKK2, DKK3, DLEC1, DLG2, DLG4, DLGAP1, DLGAP2, DLGAP3, DLX6, DLX6-AS1, DMKN, DMTN, DNAAF11, DNAAF19, DNAH1, DNAH10, DNAH3, DNAH6,
DNAH9, DNAI2, DNAI3, DNAI4, DNAI7, DNAJB13, DNAJB5, DNAJC2, DNAJC7, DNAJC8, DNALI1, DNASE1L2, DNHD1, DNMT3A, DNPEP, DOCK4, DOK3, DOK4, DONSON, DPF1, DPY19L3, DRC5, DRC7, DRD1, DRD2,
DUSP1, DUSP12, DUSP14, DUSP18, DUSP19, DUSP6, DUSP7, DVL2, DYNLL1, DYNLRB2, DZIP1L, E2F6, EAF1, EBAG9, EEPD1, EFCC1, EFHD1, EFNA3, EFNB3, EFTUD2, EGR1, EGR2, EGR3, EGR4, ELAPOR1,
ELK3, ELMO1, ELMOD1, ELOVL5, ELOVL7, EMC3, EMCN, EML1, EML5, EMP2, ENC1, ENPEP, ENPP4, ENPP5, ENTPD1, ENTPD3, EPHA8, EPHX1, EPHX2, EPOP, EPOR, EPPK1, EPS15L1, EPYC, ERBB3,
ERBIN, ERF, ERGIC1, ESPL1, ESYT3, ETNK1, ETS1, ETV5, EXTL1, EZR, FA2H, FADS1, FADS2, FAM107A, FAM110B, FAM124A, FAM149A, FAM163A, FAM163B, FAM167A, FAM184B, FAM186A, FAM20C, FAM217A, FAM222A,
FAM241A, FAM43A, FAM53B, FAM78A, FAM90A1, FAM90A10, FAM90A12, FAM90A13, FAM90A14, FAM90A15, FAM90A16, FAM90A17, FAM90A18, FAM90A19, FAM90A20, FAM90A22, FAM90A23, FAM90A24, FAM90A26, FAM90A27P, FAM90A2P, FAM90A5, FAM90A7, FAM90A8, FAM90A9,
FANCB, FANCD2, FAP, FARP2, FBLIM1, FBLN5, FBXL16, FBXL21P, FBXO32, FCHO1, FCRL2, FERMT2, FEZF2, FFAR3, FGF11, FGF14, FGF16, FGF17, FGF3, FGFR2, FHIP1A, FHIP2B, FHOD1, FIG4, FKBP2,
FMNL1, FMO5, FN3K, FNBP1, FNBP1L, FNDC9, FNIP2, FOSL2, FOXG1, FOXJ1, FOXN2, FOXO1, FOXP1, FOXS1, FRAT1, FRAT2, FRMD4B, FRMD6, FRMD8, FRMD8P1, FSBP, FST, FSTL3, FTH1, FXYD3,
FXYD5, FZD10-AS1, FZD6, G6PD, GABBR1, GABRA4, GABRD, GADD45A, GALC, GALNT12, GALNT14, GALNT17, GALNT18, GAMT, GANC, GAREM1, GAS2L1, GAS2L2, GAS7, GASK1B, GATAD1, GATM, GBA2, GDPD5, GEMIN8,
GET1, GFOD1, GFRA1, GGA2, GGA3, GHITM, GINS2, GIPC2, GIT1, GJA1, GJA5, GJC1, GJC3, GLCE, GLDC, GLI3, GLIPR2, GLRX2, GLT8D2, GLUL, GMEB1, GMPR, GNAL, GNAO1, GNB2,
GNB5, GNG7, GNL1, GNPAT, GOT1L1, GPAT2, GPCPD1, GPD1, GPHN, GPM6B, GPR12, GPR139, GPR146, GPR153, GPR155, GPR158, GPR26, GPR3, GPR42, GPR55, GPR6, GPR63, GPR68, GPR83, GPR88,
GPRC5B, GPRIN3, GPX6, GRAMD2A, GRAMD2B, GRAP2, GRIA3, GRID1, GRIK2, GRIN2C, GRIPAP1, GRK5, GRM1, GRM3, GRM4, GRM5, GSDME, GSG1L, GSK3B, GSTM1, GSTM5, GTF2IRD1, GTPBP1, GTPBP3, GUCA1B,
GUCY2D, GXYLT2, GZF1, H1-2, H2AZ1, H2AZ2, H2BC10, H2BC11, H2BC21, H2BC4, H2BC5, H2BC6, H2BC7, H2BC8, H6PD, HACD2, HAGHL, HBEGF, HEBP1, HECW2, HELZ2, HEY1, HINFP, HIPK4, HIRIP3,
HKDC1, HLA-DMA, HLF, HMBS, HMGCL, HMGCR, HMGCS1, HMGN1, HMGN2, HOMER1, HPCA, HPCAL4, HPGDS, HPN, HR, HRAS, HRH3, HRK, HS3ST2, HS3ST4, HTR1B, HTR1D, HTR4, HTRA1, HTT,
HVCN1, IAH1, ID2, ID4, IDO1, IER5, IER5L, IFI27, IFI27L1, IFI27L2, IFT57, IGF2BP2, IGFBP4, IGFBP5, IGFBP6, IGHM, IGSF11, IGSF9, IGSF9B, IKZF3, IL10RA, IL11RA, IL17RC, IL20RA, IL2RB,
IL2RG, IL33, ILRUN, IMPG1, INF2, ING5, INHBA, INKA2, INPP4A, INPP5A, INPP5J, INPPL1, INSIG1, INSYN1, INTS7, IP6K3, IPPK, IQGAP2, IQGAP3, IQSEC2, IQUB, IRF2BP2, ISM1, ITGA11, ITGA5,
ITGA6, ITGA7, ITGA9, ITGAL, ITGB1BP1, ITGBL1, ITPA, ITPKA, ITPR1, IVNS1ABP, IYD, JAG1, JCAD, JMJD7-PLA2G4B, JOSD1, JOSD2, JPH4, JUNB, KALRN, KANK3, KASH5, KAZN, KBTBD11, KCNAB1, KCNB1,
KCNE5, KCNH3, KCNH4, KCNH5, KCNIP2, KCNIP3, KCNJ10, KCNJ14, KCNJ4, KCNK1, KCNK13, KCNK2, KCNMA1, KCNN3, KCNQ2, KCNQ3, KCNQ5, KCNS1, KCNS2, KCNT1, KCTD1, KCTD16, KCTD17, KCTD3, KDM3A,
KDM3B, KDM4B, KDR, KHDRBS3, KIAA0232, KIAA1217, KIAA1549L, KIAA1671, KIAA2012, KIF13B, KIF17, KIF21B, KIF5C, KIRREL3, KIT, KITLG, KLF16, KLF4, KLHDC4, KLHL2, KLHL21, KLHL6, KLK6, KREMEN1, KRT10,
KRT18, KRT222, KRT8, KRT80, KRT9, KYAT3, LAMA3, LAT, LAYN, LBR, LCA5L, LCAT, LDLRAD4, LEO1, LGI4, LHX2, LIMD2, LINGO3, LITAF, LLPH, LMO2, LMOD1, LPCAT4, LPIN3, LRAT,
LRP4, LRP8, LRRC1, LRRC10B, LRRC20, LRRC23, LRRC3, LRRC32, LRRC36, LRRC3B, LRRC74B, LRRC8B, LRRK2, LRRTM1, LRTM2, LRTOMT, LSM14B, LSR, LUZP2, LXN, LY6G6F, LYNX1, LYNX1-SLURP2, LYRM4, LYRM7,
LZTS1, LZTS3, MACIR, MAFA, MAFG, MAGIX, MAL, MALAT1, MAN1A1, MAN2A1, MAN2A2, MAP3K12, MAP3K14, MAP3K3, MAP6D1, MAPK4, MAPKAPK3, MARCHF11, MARCHF4, MARK2, MARVELD3, MAS1, MAST3, MBP, MBTD1,
MBTPS1, MCAM, MCUR1, MDFIC, MDGA2, MED9, MEI1, MEIS2, MELK, MELTF, MET, METTL17, METTL24, METTL9, MFGE8, MGAT4B, MGAT5, MGAT5B, MICAL2, MICALL1, MIDN, MINDY4B, MINK1, MIR124-1HG, MIS18A,
MKRN1, MKRN4P, MLF1, MLF2, MLLT1, MLLT10, MLLT6, MMD2, MMP14, MMP17, MMP21, MMP23B, MMP24, MN1, MNMIP1, MOBP, MOCOS, MORC2, MOV10, MPP3, MPZL3, MROH7, MRPS17, MRPS21, MSL1,
MSLNL, MSMO1, MSRA, MTCL1, MTG2, MTPN, MUC15, MUC3A, MUC3B, MXD1, MXD3, MYB, MYBL2, MYBPC3, MYCN, MYH3, MYH6, MYH7, MYH7B, MYL4, MYO15B, MYO18A, MYO1A, MYO3B, MYO5B,
MYO5C, MYO7B, MYRIP, MZF1, N4BP3, NAA40, NAAA, NAB2, NAIP, NANOS1, NAP1L1, NAPA, NAT14, NAT8, NAT8B, NAXD, NCAN, NCKAP1, NCKAP1L, NDFIP2, NDRG1, NDRG4, NDST1, NDUFA5, NDUFS3,
NEAT1, NECAB1, NECAB2, NEDD4L, NEDD9, NEK2, NETO1, NETO2, NEU2, NEURL1, NEXN, NFE2L1, NGEF, NHLRC1, NHLRC4, NHP2, NHSL2, NIBAN2, NIBAN3, NIN, NINL, NIP7, NIT2, NLGN1, NLRC3,
NLRX1, NMNAT3, NNAT, NOAZFP, NOC2L, NOCT, NOD2, NOL4L, NOLC1, NOMO1, NOMO2, NOMO3, NOTCH2, NPAS2, NPAS4, NPC1L1, NPHP4, NPHS1, NPL, NPTN, NPTX2, NR2F6, NR4A1, NREP, NRG1,
NRGN, NRN1L, NRP1, NTAQ1, NTM, NTRK3, NTSR2, NUDT18, NUMB, NUP35, NUS1, NWD1, NXPH1, NXPH3, OACYLP, ODAD3, ODAD4, ODC1, ODF4, OGFRL1, OPRD1, OPRK1, OR10H1, OR10H2, OR10H5,
OR2Y1, OR6X1, ORAI3, ORC4, OSBP2, OSBPL8, OSCAR, OTOF, OTUB2, OTULINL, OTX1, OVGP1, OXGR1, P3H3, P4HA1, PACS1, PACSIN2, PADI2, PAMR1, PAN2, PANTR1, PAPLN, PAPSS2, PARD6B, PARP6,
PARS2, PBXIP1, PCBP3, PCDH12, PCMTD1, PCP4, PCP4L1, PCSK2, PCSK5, PDCD6, PDE10A, PDE1B, PDE1C, PDE2A, PDE7B, PDE8A, PDE9A, PDGFRB, PDIA5, PDP1, PDPK1, PDPK2P, PDXK, PDYN, PDZD2,
PDZD4, PECAM1, PELI2, PENK, PER1, PERM1, PEX5L, PFDN2, PFKFB2, PFKFB3, PFKP, PGAM2, PGBD5, PGRMC2, PHACTR1, PHACTR3, PHEX, PHF13, PHF24, PHF7, PHKG1, PHLPP1, PHYHIP, PIANP, PIAS1,
PIGC, PIK3C2B, PIM1, PIN1, PIPOX, PIR, PITPNB, PITPNC1, PITPNM2, PITPNM3, PIWIL2, PKD2L1, PKHD1L1, PKIG, PKNOX1, PLA2G3, PLA2G4B, PLA2G7, PLAC9, PLAG1, PLAT, PLAU, PLB1, PLCB1, PLCB2,
PLCB3, PLCH2, PLCXD1, PLD3, PLD5, PLEKHA5, PLEKHG4, PLEKHG5, PLEKHH1, PLIN2, PLK1, PLK2, PLK5, PLP1, PLPP3, PLPP6, PLS1, PLSCR1, PLXDC1, PLXND1, PMCH, PMCHL1, PMCHL2, PMEPA1, PMP22,
PNPLA1, PODN, POFUT4, POMP, POR, POU2F2, POU3F1, POU3F3, POU6F1, PPA1, PPIB, PPIL6, PPM1F, PPM1J, PPP1CA, PPP1CB, PPP1R12C, PPP1R16B, PPP1R1A, PPP1R1B, PPP1R3C, PPP1R9A, PPP1R9B, PPP2R2A, PPP2R2C,
PPP2R5D, PPP3CA, PPP3R1, PPP4R4, PPP6R1, PPTC7, PRADC1, PRDM16-DT, PRDX6, PREX2, PRIMA1, PRKCB, PRKCE, PRKCG, PRKCH, PRKCI, PRKCZ, PRKD1, PRKG2, PRMT8, PROM1, PROM2, PROX2, PROZ, PRPH,
PRR18, PRRT1, PRRT3, PRSS23, PRSS41, PRSS53, PRXL2A, PSD, PTCD1, PTCH2, PTGER1, PTGES3L, PTGR2, PTK2B, PTK7, PTMA, PTN, PTP4A2, PTPMT1, PTPN5, PTPN7, PTPRB, PTPRVP, PTTG1IP, PWWP2A,
PWWP2B, PXDN, PXMP4, PYCR1, QDPR, QKI, R3HDM1, RAB15, RAB26, RAB35, RAB36, RAB3D, RAB3IP, RAB40A, RAB40AL, RAB40B, RAB40C, RAB6B, RAB8B, RABL6, RAI14, RALGAPA2, RALGDS, RALGPS2, RALY,
RAMP1, RAP1GAP, RAP1GAP2, RAPGEFL1, RARB, RARG, RARRES2, RASD2, RASGEF1A, RASGEF1B, RASGEF1C, RASGRP1, RASGRP2, RASGRP3, RASL10A, RASL10B, RASL11B, RASSF3, RASSF9, RBBP7, RBCK1, RBFOX1, RBM14, RBM14-RBM4, RBM34,
RBP4, RCL1, RCN1, RCSD1, REEP1, RELL1, REM2, RERG, RFC5, RFLNB, RFX2, RFX4, RGS10, RGS11, RGS12, RGS14, RGS2, RGS20, RGS22, RGS4, RGS5, RGS6, RGS7, RGS7BP, RGS9,
RHBDL3, RHOBTB2, RHOG, RHOT2, RIC8B, RIDA, RIIAD1, RILP, RILPL1, RILPL2, RIN1, RING1, RMND5A, RMND5B, RNF112, RNF144A, RNF149, RNF150, RNF166, RNF207, RNF7, RNF8, ROBO3, ROR1, RORB,
RPL27A, RPS25, RPS6KA4, RPS6KA5, RPS6KL1, RRAGD, RRP1B, RSPH1, RSPH10B, RSPH10B2, RSPO1, RTL1, RTN4R, RTN4RL1, RUNDC1, RXRG, RYR1, RYR2, RYR3, S100A10, S100A3, S1PR1, S1PR2, SACK1D, SAMD1,
SAMD15, SAT1, SAXO4, SBK1, SBSN, SBSPON, SCARA3, SCARF1, SCD, SCMH1, SCN2B, SCN4B, SCRN1, SCUBE3, SDCBP, SDK2, SDR9C7, SEC14L1, SEC14L2, SEC14L3, SEL1L3, SELENOI, SELENOK, SEMA5B, SEMA6D,
SEMA7A, SENP2, SEPTIN11, SEPTIN3, SEPTIN5, SEPTIN7, SERINC2, SERPINB1, SERPINB9, SERPINC1, SERPIND1, SERTAD1, SETD1A, SEZ6, SFN, SFXN1, SFXN2, SFXN3, SFXN5, SGK3, SH2D5, SH3BGRL2, SH3BGRL3, SH3BP1, SH3PXD2A,
SH3RF2, SHANK3, SHB, SHC2, SHCBP1L, SHISA2, SHISA9, SHKBP1, SIK1, SIK2, SIK3, SIPA1L1, SIPA1L3, SIRT7, SKI, SLA, SLA2, SLAIN1, SLC12A7, SLC15A2, SLC16A1, SLC16A2, SLC16A4, SLC16A6, SLC16A9,
SLC1A2, SLC1A3, SLC22A23, SLC22A3, SLC23A2, SLC24A2, SLC25A23, SLC25A25, SLC25A33, SLC25A34, SLC25A37, SLC25A48, SLC26A5, SLC27A3, SLC29A1, SLC30A2, SLC35G1, SLC38A2, SLC38A3, SLC38A5, SLC38A8, SLC39A2, SLC39A5, SLC41A1, SLC43A3,
SLC4A11, SLC4A4, SLC6A6, SLC6A8, SLC8A2, SLC8A3, SLC9A5, SLCO1A2, SLCO1B1, SLCO1B3, SLCO1B7, SLCO1C1, SLMAP, SLX4IP, SMAD7, SMARCD1, SMARCD3, SMG5, SMIM14, SMIM32, SMIM35, SMIM7, SMPD3, SMPDL3A, SMURF1,
SMYD5, SNAP25, SNF8, SNPH, SNTB2, SNTG2, SNX25, SOCS2, SOCS5, SOCS7, SORBS2, SORCS2, SORCS3, SORT1, SOWAHB, SOX9, SP110, SPAAR, SPATA13, SPATA21, SPATA2L, SPCS3, SPEG, SPINT1, SPMAP2,
SPOCK3, SPRY2, SPTBN2, SPTBN5, SQLE, SREBF2, SRM, SRPK1, SRPX, SRRM3, SRRT, SRXN1, SSBP3, SSBP4, SSC5D, ST3GAL2, ST3GAL4, ST3GAL5, ST6GAL2, ST8SIA2, ST8SIA3, STAC3, STARD10, STAT2, STAU2,
STC1, STEAP4, STK26, STK32A, STK32C, STMN4, STOX1, STRIT1, STRN, STX3, SUN2, SVIL, SWAP70, SYNDIG1L, SYNE4, SYNGAP1, SYNPO, SYNPO2, SYT10, SYT12, SYT16, SYT2, SYT9, TAF10, TAF4,
TAGLN, TAMALIN, TBC1D10C, TBC1D2, TBC1D20, TBC1D30, TBC1D4, TBC1D8, TBCE, TCF7, TCHH, TCN2, TDG, TDRD7, TDRKH, TDRP, TEAD1, TEAD3, TEF, TENM4, TENT2, TENT5B, TESC, TF, TGFA,
TGFBR1, TGFBR2, TGFBR3L, THAP1, THBS3, THBS4, THEM6, THRSP, THSD7A, TIAM2, TIFA, TIGD3, TIMCC, TIMP4, TIPARP, TIPE1, TLCD3A, TLCD4, TLE2, TLE6, TLK1, TLNRD1, TM4SF1, TM6SF2, TMBIM1,
TMC4, TMEFF2, TMEM107, TMEM114, TMEM116, TMEM121B, TMEM14A, TMEM158, TMEM164, TMEM178A, TMEM200B, TMEM212, TMEM231, TMEM232, TMEM240, TMEM38A, TMEM41A, TMEM44, TMEM47, TMEM50B, TMEM63A, TMEM64, TMEM94, TMOD1, TMPRSS6,
TMPRSS9, TNFAIP2, TNFRSF10A, TNFRSF10B, TNFRSF10C, TNFRSF10D, TNFRSF19, TNFRSF25, TNFRSF4, TNNI3, TNS1, TOMM70, TOMT, TPCN1, TPD52L1, TPM1, TPM2, TPO, TPP1, TPPP, TPRKB, TPST1, TPT1, TPT1P8, TRAF5,
TRAIP, TRANK1, TRAT1, TRB, TRBC1, TRBC2, TRH, TRIB3, TRIM11, TRIM46, TRIM59, TRIM9, TRIP6, TRMT9B, TRPC3, TRPC6, TSBP1, TSLIG3C, TSPAN12, TSPAN2, TSPAN7, TST, TTC12, TTC16, TTC22,
TTC38, TTC39B, TTC4, TTC7A, TTC8, TTC9, TTL, TTLL11, TTLL3, TTYH1, TUBA4A, TYRO3, UBE2G1, UBE2G2, UBE2Q2, UBE4B, UBL3, UBP1, UBQLN4, UBTF, UBXN10, UBXN11, UGP2, UGT8, UNC119B,
UNC13A, UNC5B, UNC5CL, UPB1, USHBP1, USP28, UVSSA, VAT1L, VDR, VEGFA, VHL, VMP1, VPS26B, VPS37B, VPS9D1, VRK1, VTCN1, VTI1B, VWA3A, VWA7, WDFY1, WDR54, WDR90, WFS1, WHR1,
WIPF3, WNK4, WNT4, WNT7A, WNT8B, WNT9A, WSB2, WWC1, WWP1, WWTR1, XKR8, XKRX, XRRA1, XYLT1, YARS1, YBX3, YPEL2, YWHAZ, ZBTB17, ZBTB18, ZBTB46, ZBTB8A, ZCWPW1, ZDHHC13, ZDHHC18,
ZEB1, ZFP91, ZFPM1, ZFYVE28, ZMAT4, ZMYM3, ZMYND10, ZMYND8, ZNF18, ZNF180, ZNF185, ZNF354A, ZNF354B, ZNF365, ZNF385B, ZNF467, ZNF532, ZNF706, ZNF710, ZNRF1, ZNRF3, ZSWIM5, ZSWIM6

Gene list: Genes Down-Regulated In The Striatum Of zQ175 Neo- Mice Vs WT GSE123657
Study: GSE123657
